Gene list: CDK8_knockdown_88_GSE27869
Species: Homo sapiens
Database: Harmonizome dataset GEO Signatures of Differentially Expressed Genes for Kinase Perturbations
Study: GSE27869
Link: http://www.ncbi.nlm.nih.gov/geo/query/acc.cgi?acc=GSE27869
Set type: kinase perturbation
Association: gene-kinase associations by differential expression of gene following perturbation of kinase
Measurement: gene expression by microarray

Increased expression (300):
FHIP1B, INTS3, C14orf119, TBCK, FZR1, RWDD1, UFSP2, CSNK1E, GTF2H3, EMC4, AZI2, CDYL, ITGB2, PSMA1, LRCH4, NRSN2, UQCRH, VASP, CCDC71, TARBP1, SCARF2, POU2F1, EXOSC1, TMEM45B, NBPF3,
ERMARD, ERRFI1, EIF3B, CRYGS, PPFIA1, RUFY2, SUMO1, NOP10, SDCCAG8, STX6, MAPK8IP1, HUWE1, TAPT1, C22orf31, FBXO31, CABS1, IFITM2, KSR1, PSMD4, LIN7C, FRAT1, SPAG7, EFCAB11, PHKA1, UQCRFS1,
ARL6IP4, AQP10, ANPEP, PRKRA, HSF2BP, DPP8, DUSP12, NPC1L1, SAMM50, KIAA1549, MCAT, IDI1, HDAC8, UVRAG, NPTXR, MORC2, EIF2S2, ABCG1, EMC9, AQR, TIPRL, THUMPD3-AS1, UQCR10, CUTA, DHX36,
MFSD8, TRAPPC4, KATNAL1, ERCC6L2, ILKAP, TPST2, NNMT, DNAJC5B, C19orf12, PRPF38B, MBIP, ANKRD49, RNASE3, FBXW4, DDX43, LARP1B, CIAO2A, NOTCH1, RPL38, COA1, DYNLT1, ZDHHC16, ZNF606, UIMC1, WNT10A,
CIB1, LRTOMT, UBE2R2, TMA7, SH2D6, MITD1, MRC2, PSMA7, ZFAND1, TLK1, TRIM62, SRSF9, MRPS30, PTGR2, BRD1, SV2A, CSN3, METTL5, TNFRSF11B, ZPR1, MMADHC, RPS27, PCK2, DYNLRB1, SYT3,
STIM1, MOCS2, NSMAF, FLII, MTRFR, PHPT1, ESAM, GSTK1, MTMR9, TIPARP, HNRNPUL1, FAN1, NUDCD3, QTGAL, PAM16, DENND3, PAPOLA, AKTIP, HCG18, BNIP3, DHX37, ERP29, CEP43, FBXO34, ADD1,
CLEC11A, ORC4, NKIRAS2, FBXL4, VAX2, ARFRP1, BUD31, MLEC, ARFGAP3, CSTF2T, RFC4, DGLUCY, TMOD3, ALDH7A1, ACP2, DNHD1, MTCH1, FRMPD1, NKIRAS1, CYB5R2, TUBGCP4, MRRF, FLNC, MAN2A2, TMEM50B,
AKR1A1, ST13, CETN2, DCLRE1B, RPS5, SNRPD1, KNSTRN, TRAPPC2, TMED3, SLC39A9, CABLES1, PRPF6, PIGB, IRF2BP1, LOC283788, RHOBTB1, CDK5, SNU13, RFT1, SAP130, MAPK9, SLC33A1, PTRH2, CAMLG, KDELR2,
TCF15, TMED1, SLC39A13, C7orf25, DHCR7, ACCS, GSTT1, SCN1B, CLCC1, MSRA, EXOC3, EXT1, NPEPL1, SDC4, HERC1, SNHG21, SLU7, ARHGEF10L, CYC1, XPNPEP3, DCUN1D3, GLCE, ARF3, PRRC2B, HEXA,
TMEM59L, THADA, RDH14, PTPRB, PIK3CB, MSANTD3, SRD5A1, JMJD6, UNC5C, SYT2, SEC22C, ALPK3, TMEM185B, RIOK1, SIK2, EGLN1, MTFR1, CLIP3, SPINK5, CLBA1, WRAP73, MKRN1, ZBTB20, MAP3K12, PIP4K2B,
COX17, OR5V1, ANO10, TXN2, SELENOS, TACC3, IVD, PIGO, COBLL1, EIF5B, EBF2, XPO7, PDHA1, LSM10, TMEM260, SRD5A3, SERBP1, DDX50, KIAA0930, ZRANB3, CYTH4, DHRS7, KLHL42, GGCT, SMC6,
NAB1, HLA-DQB2, ALG12, ARHGDIB, MRS2, RBFA, LAMA3, ALKBH7, ZNF496, RAMAC, FAM234B, THEM6, LTN1, NUTF2, ATF4, QDPR, FBL, ZNF747, RPL26L1, ABI2, SLC67A1, ATP6V1D, PON2, WIPI1, GALNT5

Decreased expression (300):
ALAS1 TTC5 PRORP CANX TERF2IP OAZ2 PPP2R5C NDUFC1 PCP4 UBE2F BAG4 COQ10A TADA2A RPLP2 HSBP1 RSBN1 PTPRD PEX11A ZNF567 TSR2 METRNL RBMXL1 HSPA8 UBE2K BPNT2
ZNF25 RMI1 HELZ ZNF544 MEAF6 RPL21 ZNF3 TSFM THAP4 LACTB SRP19 CCDC6 AMMECR1L ETS2 MEAK7 PPP4R2 SLC25A5 MED4 HMGB3 KIN HP1BP3 WDR73 TUBGCP5 ZNF268 MRFAP1
RPS3 NUMB ZNF184 PHACTR4 PUS7 ZNF583 RPL41 C11orf58 ITGB1BP1 SH3D19 RAP2A AAK1 SCAND2P GRPR SLC12A2-DT MAPRE3 PRKX DCTD TRMT10C ZMAT2 PARL SETD6 ATP5MC3 POLR3C KCNA10
ETV5 ATG14 CZIB TBKBP1 ZNF207 MRPL35 WDR82 PPHLN1 FAM199X PSMA5 C1orf216 HGF HPS4 TSC1 DDX56 ZNF654 MICAL3 ZNF140 MYNN MRPS7 PSMC4 OSBPL2 NDFIP1 ARFGEF1 LRRK1
PRDX6 TCEAL8 EGR1 MRPS27 CHCHD2 KCTD13 RAP1A ANKH EIF4B MTRF1L GPR3 KIAA1328 PDPR CREBL2 OPA3 CLTA GXYLT1 BCAS2 ASCL3 RNF166 SLC37A1 DRC4 RAB22A GRAMD2A TECPR2
ASB7 ZNF565 WDR47 EIF4EBP3 TMEM143 DUSP15 TM4SF19 CDIPT DELE1 ZNF346 SERTAD2 STRADB RBM22 ANKRD28 DYNLL1 DDX1 ZNF616 BAG3 GDF9 ZCCHC9 DHRS4-AS1 GCN1 SLC35B3 LAMTOR2 NFX1
TMCO4 MANBA CASS4 DHRSX WASHC1 DRAM1 RPS16 ATP1A1 ZNF624 AGO2 DUSP22 DHX8 DESI1 DHRS3 GSR TBC1D10B CKM ARIH2 MRPS10 DCTN3 DPP3 SKIC2 VEZT HRH1 RBM19
SAR1A ANXA4 GADD45A COPZ1 CUL5 GDAP2 FAM216A LCMT2 UNC119 NIT1 GIMAP4 KDM4A SLFN12 FUZ FAM234A SENP6 NAXD TBR1 MAL2 DCAF10 ARMH3 PGAM1 ZDHHC17 RBM4 ZNF12
PDCD6IP DDX31 ATP5PB EED PTGR1 DRICH1 NCK1 CDK8 F2RL2 TONSL SGCE YIPF6 LDLR ADGRE5 ELF3 TFAP2A-AS1 DAP3 RNF2 SRPK2 FAM149B1 RRM2B ZNF26 METAP1D KRT36 KRTCAP2
AEBP2 RAB3A CYP2U1 CRY2 LMF1 SLC20A1 MAP2K3 SSX2IP MRPL40 GCSH PAK6 NOAZFP STXBP1 ADARB1 SMUG1 SSBP3 HOXA11 POLR3K LOC153811 OSER1 GPSM1 SETD1B ZCCHC17 NUP54 ZSCAN30
ABHD14B CLK2 SIRAL1 HSPB8 AMOT HEXIM1 PAPOLG SDHA SLC16A2 NFS1 CLEC2B CHMP3 RAB5C DMAC1 SLC2A5 ZDHHC4 POLR3D VBP1 PTPRA OXCT1 OGDH NFAM1 WDR12 MTCH2 FN3KRP
PSME3IP1 CISD1 SLC26A11 SLC39A6 ATP5PO LMO2 SLC25A38 LHFPL4 AHSP DAD1 NOPCHAP1 AADAT UBAP2L BABAM2 CD302 OTUB1 FIP1L1 TXNL1 ADAMTS12 ZNF738 METTL17 ITPA TSKS DHX40 MTHFR
